Organism: Homo sapiens
Source: Harmonizome dataset Tahoe Therapeutics Tahoe 100M Perturbation Atlas
Set type: drug perturbation
Association: gene-drug perturbation associations by differential expression of gene following drug perturbation
Measurement: gene expression by RNA-seq

Increased expression (100):
BACE2 PDE4D MMAB COL6A3 MUC16 FTH1 INHBA AGAP1 EGR1 EGFR CNKSR3 NALF1 SERPINE2 COL1A1 PITPNC1 LAMC2 VGF SVIL ATP2C2 CAPZB COL6A2 BHLHE40 RBMS3 TXNRD1 RABGEF1
ESYT2 SBF2 HSP90AB1 RAB2A ITGA5 RNF144A ALCAM ANKS1A GPC6 SMAD3 JARID2 SLC38A1 MYO1E RPLP1 AEBP2 NCOR2 LIMCH1 PTPRM MYH9 FOSL1 IGF1R TBC1D5 SLC7A2 DIAPH2 OSBPL10
RPL30 SP100 BRWD1 CD44 ATP1B1 FAF2 SEPTIN9 SLC5A3 LRRFIP1 ZNF207 IGFBP3 LOXL2 PLAUR PSD3 USP3 AKAP12 CDC42BPB CAPN2 ZSWIM6 RNF24 CDK6 MYO10 KDM4C CEMIP ELF3
RB1CC1 RALA MYO6 TM4SF1 ERBIN IGF2BP2 ELL2 GLS2 LRBA STAT3 CMIP SON CLIC4 HLA-A ZNF644 ANTXR2 EMP1 DDIT4 ARIH1 CLSTN1 MYO1D USP36 NAP1L1 TGFBI FBXO11

Decreased expression (100):
HSP90B1 NPEPPS ERO1A MGAT5 MAGI2 AHNAK KIAA1217 ZFAND3 ANXA2 VIM KANSL1 PHF21A TMSB10 WARS1 B4GALT5 RSAD2 PRELID2 ZMYM2 NFAT5 ZC3HAV1 ARHGAP26 SAMD9 DSCAM NAMPT FNDC3A
CDCP1 HSPA5 WSB1 ASPH NEBL IMMP2L USP53 PRRC2C PARD3 CSDE1 HOOK3 MAPK6 LRCH1 S100A10 SMYD3 PDE10A UBA6 NBEA PERP CNOT2 RBM39 WDR45B ITCH DENND1A LAMB1
LMAN1 IFIT2 BTBD9 ENO1 YWHAZ ITPR2 SEC24D PTPN12 GFPT1 TMTC2 AKAP9 SUCO NUMB DOCK4 SAR1A WWOX RIGI RUFY1 GOLGB1 ARF1 ASAP1 TSC22D2 CANX MORF4L1 UGP2
MARCHF7 DSG2 MARCHF6 TMEM41B KMT2C CDK12 MSI2 PDIA4 AUTS2 ERC2 NCOA3 AKT3 CHCHD2 ADAM10 BPTF CEACAM5 FBXL20 PDIA3 CEP350 B2M PLS3 PEG10 RPS19 GRB10 CARD16

Set: Futibatinib_NCI-H2122
Futibatinib perturbation in NCI-H2122 cell line (Tahoe Therapeutics)
